CPC014 ASC 24H-hy-10518-10.0
Homo sapiens, Enrichr library LINCS L1000 Chem Pert

Set type: genes differentially expressed after treatment with a drug or compound
Resource: https://clue.io/

Up-regulated or higher (68):
AHNAK, AIM2, ANKRD36BP2, ARID4B, ARMH3, ASMT, BCAN, BIN3-IT1, BMP7, BSPRY, C6orf62, C8A, CACNB1, CAV1, CBX8, CCHCR1, CD4, CEP135, CHIC2, CLDN5, CNMD, COL11A1, CORIN, COX7C, CPA2,
CROCC, CTAGE11P, CYB5A, DBR1, DNAI2, DRAM1, ELAC2, EPS8, EXOC6B, FANCC, FLNA, FLT1, FMO2, GAPDH, GPR65, GYG2, HNRNPH2, HOXA11, HSPH1, IARS2, IGHM, IQGAP1, LDB3, LSM14A, MELK,
NALF2, NPBWR2, NREP, P4HTM, PMP22, POLD4, PRRC2C, PSG6, RECK, REX1BD, TAFAZZIN, TATDN2, VPS26C, ZBTB35, ZNF451, ZNF586, ZNF821, ZNF83

Down-regulated or lower (103):
ACKR4, ACTL8, ALDH18A1, ALDH6A1, ALG12, ANAPC5, ANGEL2, ANK1, ARG1, ART3, ATG3, ATP8A1, CACYBP, CALM3, CARD10, CASKIN2, CASP6, CAV2, CAV3, CCDC85B, CD27, CD300A, CD40, CD55, CD7,
CDC14B, CDC20, CDK2AP1, CDS2, CERS2, CFLAR, CHGA, CHN1, CHRND, CIZ1, CLTA, CLTB, CSNK1G1, CYP2W1, DHRS7, DLEC1, DTX2, E2F5, EFCAB11, ENPP1, EPAS1, EYA2, FAM131B, FGF2, FMO1,
GAS2L1, GGA2, GHR, GNG5, GRB10, GRIN1, GRM4, H2BC8, H3C3, HIF3A, HNRNPA3, HSPA13, IDH2, IGFBP1, IGFBP2, IHH, IL27RA, IMPDH1, ITM2B, JMJD7, JUN, KIAA0509, KIAA0753, KIF18B, KLF3-AS1,
KPNA6, LHCGR, LMF2, LOC100287387, LRRC15, NAV2, NFIB, NPHP4, NPM1, NR4A3, NRTN, OR2W1, PPFIBP2, PPIA, PRKAG2, PTPN21, RASA1, REX1BD, STIP1, TCF12, ZMYM2, ZNF783, ZNF787, ZNF79, ZNHIT2,
ZNHIT3, ZNHIT6, ZXDC
